# CRCGN017_MCF10A.TP53.M_24H:M11

Organism: Homo sapiens
Source: Harmonizome dataset Carcinogenome Chemical Perturbation Carcinogenicity Signatures
Set type: small molecule perturbation
Association: gene-small molecule perturbation associations by differential expression of gene following small molecule perturbation
Measurement: gene expression by L1000 assay

styrene 32.93 um perturbation at 24 h in MCF10A.TP53.M (Carcinogenome)

Increased expression (5):
- CXCL2 (C-X-C motif chemokine ligand 2)
- INTS3 (integrator complex subunit 3)
- GATA3 (GATA binding protein 3)
- CNPY3 (canopy FGF signaling regulator 3)
- CEBPZ (CCAAT enhancer binding protein zeta)

Decreased expression (7):
HMG20B, TUBB6, UFM1, RALGDS, BASP1, ELAC2, GRN
